Set: App KO mouse GSE25926 sample 397
Species: Mus musculus
Database: Enrichr library Gene Perturbations from GEO
Study: GSE25926
Set type: genes differentially expressed after knockdown, knockout, mutation or overexpression of the named gene
Resource: http://www.ncbi.nlm.nih.gov/geo/

Up-regulated or higher (331):
0610040B10Rik, 1110006E14RIK, 1700072H12Rik, 1700086O06Rik, 2210008F06Rik, 2210402A03Rik, 2310035P21Rik, 2410022M11Rik, 2510022D24Rik, 2810049E08Rik, 2900092D14Rik, 3110027N22Rik, 3110080E11Rik, 4732491K20Rik, 4930423K06Rik, 4930519L02Rik, 4930570G19Rik, 5430411C19Rik, 5730414N17Rik, 5830407P18Rik, 6430537K16Rik, 6430598H11Rik, 9030407P20Rik, 9330151L19Rik, 9330171B17Rik,
A130033P14, A430081F14RIK, A430108G06Rik, A730059M13Rik, A830010M09Rik, A830091E24, A930017M01Rik, A930037O16Rik, Aaas, Abcc4, Abcc8, Abi3bp, Ache, Adgrf5, AI428898, AI836737, AI854517, Alad, Aldh1b1, Amy1, Anxa5, Apbb3, Apcdd1, Arfgap1, Asb5,
Atg10, Atg4c, Atosa, Atp10a, Atp13a4, Atp13a5, AU019823, B130034C11Rik, B130052P14Rik, B230208B08Rik, B3gnt9, BB319198, Bbs2, BC022960, BC030343, BC048679, Bmp7, Bpifa1, C030014I23Rik, C1qtnf4, C2cd4c, Cabcoco1, Carlr, Ccdc159, Ccdc87,
Ccl9, Cd274, Cd276, Cd79b, Cd83, Cdc25b, Cdpf1, Cep131, Cep83os, Ciart, Cirbp, Cln6, Cmc1, Cmtm3, Cnn1, Comt, Crybb1, Cstad, Cwc22, Cyp2f2, Cyp39a1, D530037H12Rik, D930002L09Rik, Dbp, Dbx2,
Ddb2, Deaf1, Degs2, Dhodh, Dhtkd1, Dnaaf11, E130110O22Rik, E330018D03RIK, Eml2, Endou, Epha3, Ephb6, Erich6, Etnppl, Eva1a, Fbxl4, Fgfbp1, Fgfbp3, Flywch2, Fmo2, Fndc10, Foxc2, Foxred2, Gab3, Gask1b,
Gbp2, Gbp3, Gbp6, Gh, Gkn3, Gltp, Gm10010, GM10114, Gm11627, Gm11772, Gm12371, Gm17586, Gm17597, GM19879, GM20245, Gm38457, Gm4285, Gm46901, Gm7008, Gm8350, Gnb4, Gpcpd1, Gpr25, Grik5, Gstt2,
Gstz1, H2-L, H2-Q6, H2-Q7, Haus5, Hecw2, Heph, Hes5, Hhex, Hmgb3, Hnrnpdl, Hook2, Htr1f, Htra2, Hyi, Hypk, Ifi27l2a, Ifit1, Ifit2, Ifit3, Igkv6-23, Igkv8-30, Iigp1, Il1rapl1, Inha,
Ino80dos, Ints6l, Ip6k2, Islr, Itih5, Itm2a, Kazald1, Kcnb1, Kcne4, Klf6, Klhl40, Krt12, L1td1, Lemd1, Lin7b, LOC100040377, LOC100040601, LOC100047123, LOC100504676, LOC381765, Lpxn, Lrfn3, Lrrcc1, Lrsam1, Lsm5,
Ltk, Lyrm9, Lyz2, Mageb16, Mansc1, Mcat, Me3, Mgp, Mkx, Mpped2, Mreg, Myh11, Myh3, Myl9, Naglu, Necab3, Nectin3, Nfkbil1, Nkx2-2, Nlrx1, Nme4, Nrarp, Ntsr1, Nudt18, Nudt8,
Oasl2, Ofd1, Id3, Oscp1, Palb2, Parn, Pcgf1, Pcsk4, Pfn4, Pik3r4, Pkn1, Pla2g4e, Plin4, Pnma1, Pnma3, Pnpla7, Podxl2, Ppfia3, Pradc1, Prg4, Prom1, Prr16, Prss1, Ptger3, Rab34,
Rapgefl1, Rasgef1b, Rasl11b, Rbp1, Rdh9, Rec8, Reck, Reep2, Rfx5, Ripply2, Rnf208, Rorb, Rpap3, Rps6ka4, Samd12, Scaper, Sdhaf1, Sdr42e1, Selenoo, Sft2d3, Shd, Shisa3, Slc17a5, Slc22a8, Slc25a23,
Slc25a35, Slc26a2, Slc35c1, Slc47a1, Slc60a1, Slc6a20a, Slc7a14, Slco1a4, Smim19, Smim8, Snca, Xdh, Spag1, Srebf1, Srrm4, Srrm4os, St6gal2, Sult1a1, Tamm41, Tesk2, Tgtp1, Timm9, Tle2, Tmem232, Tmem269,
Tmem86a, Tnfsf13, Tnnc1, Tnni1, Trim32, Tsacc, Tshz3, Tspan4, Upp2, Usp18, Usp2, Uxt, Vac14, Vwf, Whamm, Wnt4, Wnt9a, Xrcc3, Xylb, Zbtb11os1, Zfand1, Zfand4, Zfp389, Zfp472, Zfp64,
Zfp653, Zfp688, Zfp707, Zfp775, Zfp783, Zfp810

Down-regulated or lower (269):
1200016E24RIK, 2310076G05Rik, 2610034E01Rik, 4921528I07Rik, 4922502B01Rik, 9430087N24Rik, A2m, A930006K02Rik, Abca4, Ackr3, Adam19, Adam6b, Adcyap1, Adm, Ahsa2, Ak7, Apod, Apold1, App, Aqp1, Atp7a, AU018877, Baalc, Baz1a, Bbs12,
Bcl6, Bcor, Bdnf, Bhlhe40, Blnk, C79250, Ca12, Calml4, Capsl, Cbln2, Cbln4, Ccn4, Ccr6, Cdkn1a, Cdr1os, Cfap300, Cfap45, Chdh, Chordc1, Chtf8, Cldn2, Cldn25, Clec2e, Clic6, Coch,
Cox8b, Creld2, Crh, Cryab, Crybg3, Cyp27b1, D3Ertd547e, Defb11, Depp1, Dio2, Dlx6os1, Dnai3, Dnajb5, Dubr, Dusp1, Dusp14, Dusp4, Dusp5, Dusp6, Dynlrb2, Ecrg4, Egr1, Egr2, Egr3, Egr4,
Emb, Enc1, Epb41l4a, Ermn, Exosc6, Exosc9, F5, Fabp7, Fam20a, Fam216b, Fam43a, Fastkd5, Fgfr2, Folr1, Fos, Fosb, Fosl2, Gadd45a, Gadd45b, Galnt9, Gem, Gfod1, Gjb1, Gm19439, Gm19935,
Gm3579, Gm3892, Gm7334, Gng11, Gpihbp1, Gpr39, Gpr68, Gprc5b, Gpx8, Grk1, Gse1, H2-T11-ps, H3c2, Hcrtr2, Hes1, Homer1, Hoxd12, Hs3st2, Hsp90b1, Hspa1a, Hspa1b, Hspa4, Hspa5, Hspb1, Hsph1,
Htr2c, Ier3, Ier5, Inhba, Insig2, Insyn2b, Iqgap2, Kcne2, Kcnj13, Kcnj8, Kl, Klf10, Klk6, Klra18, Krt18, Krtap2-4, Lce1i, Lgals3, LOC100504854, LOC100505062, Lrrc34, Lrrk2, Lsm14b, Mab21l2, Manf,
Map2, Mefv, Mfn1, Midn, Mlf1, Moxd1, Mpst, Muc16, Nab2, Nat8, Nat8f5, Ndrg1, Nefm, Nfil3, Niban2, Arc, Nostrin, Noxred1, Nptx2, Nr4a1, Nr4a3, Nrp1, Ntrk1, Nts, Nupr1,
Or2bd2, Ormdl2, Mia, Otub2, Otx2, P4ha1, Pcnp, Pcsk1, Pde7b, Pdgfb, Pdia6, Pdp1, Pfkfb3, Pgap1, Pierce1, Pla2g5, Plekhh1, Postn, Ppp1r3c, Prkg2, Prlr, Prr29, Prr32, Ptgs2, Qrfpr,
Rab20, Rab8b, Rasd1, Rdh5, Ren1, Rnd3, Ros1, Rrad, Sap30, Sbk1, Scg2, Sdf2l1, Sema7a, Serinc2, Serpinb1b, Serpinb9d, Serpinh1, Sertad1, Sgk1, Sh3d19, Shc4, Sik2, Slc23a3, Slc2a12, Slc35a5,
Slc38a5, Slc39a10, Slc39a4, Slc3a1, Slc4a5, Slc5a3, Slco1c1, Sln, Sostdc1, Sox2ot, Srsf10, Steap1, Steap2, Stip1, Stk32c, Stmnd1, Synj2, Tafa1, Tatdn2, Tent5a, Tiparp, Tmem212, Tmem72, Tnfrsf12a, Tpm4,
Ttr, Tuba8, Tubb2a-ps2, Tubb2b, Ugt8a, Vat1l, Vegfa, Wfdc2, Wnt2, Xbp1, Xlr3b, Xlr4c, Ywhaz, Zdbf2, Zdhhc14, Zfp180, Zfp185, Zfp189, Zfp932
